Organism: Homo sapiens
Source: Enrichr library LINCS L1000 Chem Pert
Set type: genes differentially expressed after treatment with a drug or compound
Resource: https://clue.io/

Up-regulated or higher (52):
- ACTB (actin beta)
- ADAM17 (ADAM metallopeptidase domain 17)
- ADISSP (adipose secreted signaling protein)
- AMT (aminomethyltransferase)
- AMZ2 (archaelysin family metallopeptidase 2)
- APOC1 (apolipoprotein C1)
- AQP1 (aquaporin 1 (Colton blood group))
- ARF6 (ARF GTPase 6)
- ARHGAP12 (Rho GTPase activating protein 12)
- ARHGAP28 (Rho GTPase activating protein 28)
- B3GALT2 (beta-1,3-galactosyltransferase 2)
- BATF (basic leucine zipper ATF-like transcription factor)
- CA12 (carbonic anhydrase 12)
- CACYBP (calcyclin binding protein)
- CBFA2T2 (CBFA2/RUNX1 partner transcriptional co-repressor 2)
- CD207 (CD207 molecule)
- CDC20 (cell division cycle 20)
- CHRDL1 (chordin like 1)
- CHRND (cholinergic receptor nicotinic delta subunit)
- CIRBP (cold inducible RNA binding protein)
- CIZ1 (CDKN1A interacting zinc finger protein 1)
- CLCN7 (Cl-/H+ antiporter 7)
- CLPX (caseinolytic mitochondrial matrix peptidase chaperone subunit X)
- CLTA (clathrin light chain A)
- CPOX (coproporphyrinogen oxidase)
- CRYGB (crystallin gamma B)
- CRYGC (crystallin gamma C)
- DICER1 (dicer 1, ribonuclease III)
- DLGAP1 (DLG associated protein 1)
- DLGAP4 (DLG associated protein 4)
- DSG2 (desmoglein 2)
- EP400 (E1A binding protein p400)
- EPB41L1 (erythrocyte membrane protein band 4.1 like 1)
- FMO2 (flavin containing dimethylaniline monoxygenase 2)
- FN1 (fibronectin 1)
- FUT9 (fucosyltransferase 9)
- GCAT (glycine C-acetyltransferase)
- GHR (growth hormone receptor)
- GMNN (geminin DNA replication inhibitor)
- GNB5 (G protein subunit beta 5)
- IGFBP1 (insulin like growth factor binding protein 1)
- ITM2B (integral membrane protein 2B)
- MTMR7 (myotubularin related protein 7)
- NAXD (NAD(P)HX dehydratase)
- NOTCH1 (notch receptor 1)
- NPEPL1 (aminopeptidase like 1)
- PSMD10 (proteasome 26S subunit, non-ATPase 10)
- RBFOX1 (RNA binding fox-1 homolog 1)
- REEP4 (receptor accessory protein 4)
- RREB1 (ras responsive element binding protein 1)
- TNFRSF25 (TNF receptor superfamily member 25)
- ZWILCH (zwilch kinetochore protein)

Down-regulated or lower (36):
AAGAB, ABCB6, ADRB3, AJAP1, ALDH6A1, ARHGAP19, ARHGAP35, ATG12, ATP6V0E1, CAPN10, CASP1, CCNC, CHML, CLEC1B, CMPK1, COA1, COCH, DDO, DDX47, EID1, GM2A, HLA-DQB1, INPP5D, KRT5, L1CAM,
NALF2, NOLC1, OTUB1, PHC1, PRAF2, PTPN21, QPCT, RETREG2, TAF1D, WASHC3, ZSCAN12

Gene set: CPC005 A549 24H-prozac-10.0
